# AB-98-HT45_0.1uM

Organism: Homo sapiens
Source: Harmonizome dataset NIBR DRUG-seq U2OS MoA Box Gene Expression Profiles
Set type: drug perturbation
Association: gene-drug perturbation associations by differential expression of gene following drug perturbation
Measurement: gene expression by RNA-seq

Dose=0.1uM, Capsaicin, Vanilloid receptor agonist targeting TRPV1 (Novartis, 1548943)

Increased expression (3):
CSNK2B DDTL ANXA2

Decreased expression (6):
- PIDD1 (p53-induced death domain protein 1)
- PEF1 (penta-EF-hand domain containing 1)
- NFIX (nuclear factor I X)
- PLCXD1 (phosphatidylinositol specific phospholipase C X domain containing 1)
- ABHD2 (abhydrolase domain containing 2, acylglycerol lipase)
- TEX261 (testis expressed 261)

Link: https://pubchem.ncbi.nlm.nih.gov/compound/1548943
